GDAP2
Homo sapiens, CM4AI KOLF21J CRISPRi Gene Perturbation Atlas, Harmonizome

Up-regulated genes (340):
RTKN2, ZNF860, MAN2A2, DOC2B, IFI6, WIPF2, CXCR6, TNFRSF25, NECAB2, CHRND, FAM50B, IL17RC, FSCN3, GPATCH11, TEX53, PGBD4, REN, SIGLEC10, CRYZL2P-SEC16B, DDX4, ZNF165, LETM2, ADAMTSL5, PIERCE1, TBL1X,
FAM107A, TRPC6, TRHR, AURKC, ABCD1, FIRRM, ASMT, RAB33A, TSKS, HPSE, PSMB4, PEX11G, PADI2, IGSF9B, KANK4, ARHGEF37, PLAAT5, NFAM1, NPBWR1, ADGRE5, SLC25A6, OTX1, MYRFL, NELFA, SLC22A31,
FBXO42, ADAM33, PHF20L1, CD160, SLC6A8, FAIM2, SMTNL2, ABHD12B, LMTK1, MTCL1, PDE3A, B3GNT5, TMEM114, NPIPB15, ACVR1B, ASIC1, IFITM10, SEPTIN4, FLRT1, LYST, SEMA4F, PYCR3, LPA, ART3, TWIST2,
DYNLT5, BOLA2B, ZKSCAN7, DYRK1A, CCR10, PLAC8L1, PIK3IP1, PARVG, C4orf33, NPHS1, USP28, FBXO36, KMT5C, EMILIN1, ZNF98, CACNA2D4, YES1, KCNIP2, CSF1R, ABCB7, HCK, TRIOBP, TLE5, TSPAN14, PCDH10,
FAM194C, IGFBP3, COL8A2, ANGPTL4, CIBAR1, FHIP1B, TINF2, SPTLC3, ADAM2, CORT, ZBED8, CSAG3, SF3B1, DYNLRB2, KASH5, BIRC3, OPRK1, TMEM106A, ALKBH2, CCDC175, NPPC, STK36, ARHGAP24, RBM43, FBXW11,
GPRC5D, DPPA3, CLCF1, KY, ZNF223, SNX31, GRM1, RAG1, SHISAL1, PLXDC1, GPR153, TBCEL, BTC, VWA2, HARBI1, H2AC21, TGFB3, RAB3IL1, MUSK, DUSP15, SDR42E1, SULT1C4, RSPO3, RBM22, ATG9B,
LONRF2, LGSN, ARPC4, TOP3B, WDR41, FKBP1C, ACSBG1, IQANK1, TM6SF1, TRPM1, CRPPA, APOBEC3D, STARD8, OR2A7, CFAP91, NR1I2, CEP85L, DUSP26, PRIMA1, RTL9, LARP4, DBH, ATP4A, ZSCAN22, CCDC192,
MCF2, CNOT10, PLEKHH2, PLEKHB2, SPI1, VCX3A, LBX2, KPNA1, ATAD3C, ZNF182, CTC1, ADH6, PZP, XK, PM20D1, FKBP6, TRIM38, AGAP1, TRIM47, LRRC63, OR2AG2, CHST5, PLCD3, RAB9B, CLDND2,
ONECUT2, DND1, DNAI1, NTRK1, ADCY4, LYRM9, CEP131, SFN, CYBB, RIIAD1, DCLK2, SLC5A10, KCNK10, TMEM74B, DLG4, CACNG3, MLLT10, CRIP2, HSPB8, ZDHHC11, GPR179, H4C6, KIF11, NEIL1, PCP4,
FAH, DRD4, CFAP90, MUSTN1, DAO, TMX1, BNIPL, ZNF436, OSGEPL1, FAM3D, NPHP3, IGSF23, DRC10, ADCY10, LYPD3, C1orf53, SPIB, AGO3, SNTA1, LRRC17, GLRA1, ANXA2, TRMT2A, FSHR, PCDHA6,
CD5, ABCA10, RNASE6, MROH6, GLIS1, SPIN2A, NPY5R, CYP3A43, CCN3, STK32A, TTLL2, ACBD4, H3C1, RNF38, NES, N4BP2L1, ZDHHC9, RGPD8, C6orf52, CRB2, PITPNM3, ICAM1, PIRT, TMC3, B3GALT4,
RNF103, CATSPERD, VPS16, GPD1L, HIPK4, CHIT1, ITGB4, NAP1L5, TPX2, EID3, DENND6B, TRH, PCDH9, SLC10A1, CLDN14, TMOD3, HGH1, RALGPS1, TTC8, COX6A2, CD68, UBTD1, TAMALIN, CIST1, SLC15A5,
ZNF236, CNRIP1, GNA15, ADCK5, H2BW2, LOC728743, PRPH, SCN4B, TPH1, UBE2W, H4C12, VASH1, ZNF600, SHISA3, OLFML1, CTSF, MTTP, GPR68, NLRC4, DMBX1, POMGNT1, MT2A, LPO, GPSM3, IL20RA,
ENPP3, SLC4A3, RAB17, TLR3, KCNJ12, OAS3, CRYAB, PCDHA4, CGREF1, SOAT1, SOX18, CYP27B1, HEY1, PMP22, ASPG
